EZH2 (DataSet_03_298)
Homo sapiens, KnockTF

Method: differential expression after knockdown or knockout of a transcription factor or cofactor; direction is not given

Most changed genes, in the source's order (499):
REG3A PTGDS ITGA1 CDKN2B BDNF COX6A1 NAV3 ANXA1 SLC40A1 ENDOU SERPINI1 TNFRSF11B CCL2 MMP9 CLDN7 TMEM200A KRT13 NELL2 ZBED2 PCDH19 CALCB MAOA ESRP1 BMP4 COXFA4L3
DHRS2 GPR155 CXCL1 KLRC3 RGL1 ZNF165 DNM3 TMEM47 AP1M2 SESN3 MUCL1 LTBP2 IL1RAPL1 SEC61B EPCAM LAMA3 NDP PSG1 MCOLN3 KLK10 TAGLN2 SNAP25 CREBL2 OXTR UPP1
PCLO CDH1 MAL2 TGFBI SUSD2 PELI2 TNNC1 BSPRY PALM2AKAP2 H4C8 ISL1 CLRN3 WFDC2 C4orf46 HAS2 ADORA2B H2BC4 F13A1 QPRT RDH10 SPRY2 DEPDC7 GNG4 CCDC15 CDH3
HMOX1 HEY2 EZH2 ABCB4 ANO4 IGFL1 RND3 VIL1 MYO5A ZEB1 FAM171B IFI6 MARVELD3 CETN3 HLA-DRA NMU CBR3 PDP1 CRABP2 SLPI SATB1 ARL14 CSMD3 APOBEC3B PAG1
RASL11B RBM15B PTBP2 PNPLA4 TSPAN9 PTPRZ1 PTPRR KCNA2 KNTC1 LTB CITED1 MIA TUBBP5 PTPRF FSCN1 MNS1 LEMD1 CAPN8 GINS2 TFF2 KIF15 PROCR MAF PASD1 LRRC8B
LHX6 GADL1 PRIM1 EREG CDCA7 PRELID1 PROX1 GALNT12 COL4A1 PADI1 LY96 SPC25 H2AC6 PITX2 PBK CXCL16 DOCK11 KITLG NME4 SUSD3 CENPA RBP7 NRG1 AMDHD1 NECTIN3
FIBP RNASEH2A IFIT3 CXCR6 IMPA2 STK35 CLDN3 H4C3 MAFB HBP1 FAIM PMP22 C21orf91 CAP2 POLE2 TEX19 SOX2 SERPINA1 IFIT2 MND1 FBXO27 S100A14 LAMB3 TPST1 SORL1
TPX2 ERRFI1 SAMD9 MAN1A1 MYO5C CENPH LGR6 CLDN1 DCDC2 MICAL2 DKK1 DLGAP5 CSRP2 ANK2 TGFBR2 H2BC8 PDGFA THOC6 TLR4 BTG1 KRT81 DOCK4 ZNF704 RASSF8 CDCA7L
SGPP1 KRT17 CKS1B SYT13 KISS1 CYB5A VRK1 CXCL2 HELLS MPP7 E2F8 PTGR1 DDX10 TSPAN4 SCNN1A H2BC5 PCCA PLAT TGFB1 BAMBI H3C4 EXO1 CXCL3 MELTF MYBL1
DOC2B CITED2 UBA2 GNG11 PAQR5 GGH NDC80 SHC2 STARD4 MAGED1 MKI67 OIP5 ARHGAP23 ANKRD29 ATP10D FBXO32 HLA-F SLC27A2 TC2N ITGB8 MAP7 KAT2B UHRF1 CA2 CDS1
OSTM1 SLC1A1 UBE2C IL20RA MMP7 KLC3 IFI27 CSF2 TTPA PPP1R1C H2BC21 GPX2 ATAD2 CPT1A TK1 WFS1 NRP1 KLK1 F2RL1 FGF9 BARD1 GATA6 SDC1 PRSS3 DUS4L
AURKB KIF23 KLHL2 CCNA2 TAGLN RABGAP1L IL17RB FAM169A RLN2 SENP1 CYB5R2 XK GPRC5C ZAP70 ATP2B4 CNPY4 CDT1 RAB11FIP4 RTKN2 CXCL6 AHCYL1 KCNS3 PPIC KIF20A TMEM45B
SLC27A5 PLOD2 KANK4 TMEM123 IGDCC4 APCDD1 NAXE MAGED2 F11R CDCA3 SNPH MAPK13 SKA3 NT5DC2 FHDC1 SOCS2 MCM6 ESCO2 NUSAP1 SFXN2 PIGK C6orf52 CYFIP2 TACSTD2 ZNF395
PODXL2 AP1S2 DHFR FAM111B GSTP1 RIBC2 GINS1 CYP24A1 TIPIN CHEK1 PELO MELK DTL ZFYVE1 NDUFB7 FICD RRM2 MYO19 SLC16A6 RIPK4 NEK2 FOXM1 TRIM28 AUH COL7A1
ROBO2 CST5 MMD FANCI NEURL1B PES1 GZMA LRP11 PHLDB2 CCDC34 SH3RF2 LAPTM5 FHL2 UBASH3B LMNB2 SIRT4 SPAG1 VSTM1 CDC20 SMARCA1 TMX4 GSTO2 UNG RNF217 TP53INP2
RAB31 C3AR1 COX7A2 CDCA5 FGF13 SGK1 FOXO1 TRIM5 F3 NMNAT3 TSPAN1 CEP55 CENPV BLM MSH6 H2BC12 TRAF1 H2AC7 CENPF HMGB3 NLRP11 BUB1 SLC43A3 TMT1B PRDM6
PYGB ZWINT SLC25A20 NSUN7 RIMBP2 DNAJB6 DDR1 JUN MFSD11 PALM AFF3 ITM2C CCDC110 SPRR2D DCLK1 DYRK2 HMMR HAUS7 CCL20 SOX4 EFHD2 AGPAT5 SLC27A3 TOMM20 BRCA1
PRIM2 PUSL1 KDSR FAM8A1 MMS22L CDC45 SLC26A4 PKP3 GLS2 PANK1 ALOX12B NDUFS4 CFAP68 CENPE FAM107B ETS2 HINT2 PCDHB5 NAV2 CENPM ADAM19 CMTM4 PBLD DNAJC5 UBXN7
TOP2A FAT1 CD109 RDM1 SKA1 DNAH12 HCP5 SQLE NUF2 MAD2L1 TSPAN15 SPINT1 MYBL2 SPAG4 FANCD2 ZNF331 NUDT6 NCAPG SLC25A39 CDC25A CLDN23 TMC4 UBR7 RPL27A PAM
FOXQ1 PODXL CST6 KRTAP2-2 CDC25B ADAMTS8 IGF1 CENPW NUP62CL NUBP1 HOOK1 ROBO1 TIMP1 PRELID2 PLK4 ZNF204P TFF3 KIF11 ETV5 CPNE8 ARMCX3 TSPAN12 ENC1 GMNN
